# CHCHD10

Organism: Homo sapiens
Source: CM4AI KOLF21J CRISPRi Gene Perturbation Atlas, Harmonizome

Up-regulated genes (302):
ABCA12, ACOT1, ADAM29, ADAT3, ADCY4, ADPRS, AGBL5, AGXT2, ALAS2, ALDH7A1, ANGPTL3, ANGPTL5, AP3S1, APOL4, ARHGEF33, ARHGEF4, ARL13A, ASAH2, ASB12, ATP6AP2, BARHL1, BCKDK, BCO1, BLNK, BTN1A1,
C11orf58, C11orf86, C6orf118, C9orf57, CACNA1F, CALHM6, CASS4, CASZ1, CATSPERT, CCDC154, CCDC27, CCDC87, CCDC9B, CD164L2, CD5, CDHR3, CDKN2B, CEACAM6, CELA1, CEP126, CFAP157, CFAP99, CHRNA1, CHRNB3, CIMAP2,
CIST1, CLDN34, CLN3, CNTN5, COX7A1, CPA2, CRH, CSDC2, CSTL1, CTAGE9, CTCFL, CXCR5, CYP2A13, CYP2A6, CYP2F1, DCST2, DECR1, DEFB134, DEFB135, DGCR6, DLK1, DNAJB13, DOK4, DPEP1, DUSP6,
DYDC1, DYNC2LI1, DYTN, EID2, EIF2AK1, EMP1, ERAP2, ERICH6, ERVV-2, EVPLL, F10, FAM163A, FAM221B, FBP2, FBXO15, FCGR2A, FCRL5, FLII, FOXL2NB, FOXN4, FPR1, GARIN1A, GATA6, GLOD5, GNA15,
GNAT2, GOLGA6L4, GPR151, GRIN1, GRXCR1, H3C3, HAL, HAO2, HHEX, HHIPL2, HRCT1, HSPB2, IFIT2, IFT81, IGIP, IL17REL, IL32, IL40, INSYN2B, INTS13, ISLR2, ITGAD, IZUMO4, KCNA7, KCNIP3,
KCNJ8, KLHL31, KLK2, KLK5, KMT5A, KRT80, KRT86, KRTAP5-2, KRTDAP, L1TD1, LACTB2, LHCGR, LILRB3, LMO7, LOC112694756, LONRF2, LRRC10B, LRRC56, LRRC61, LRRC7, LY96, LYL1, MARCOL, MC4R, MCCD1,
MDGA1, MDK, MEGF10-DT, MESP1, MINDY4B, MLNR, MNMIP1, MPIG6B, MPO, MRAP, MRPS17, MUC19, MUSK, MYL4, MYO16, MYOZ2, NALCN, NAT2, NHLH1, NKAIN3, NLRP1, NOTCH2NLR, NPB, NR1I3, NTF4,
NYX, OAZ3, OBI1, OC90, OR10A2, OR11G2, OR4D1, OR52N2, ORC2, OSGIN1, P2RY8, PADI6, PAG1, PARP15, PATJ, PCDHA1, PCDHB4, PCDHGA7, PDE4C, PEAR1, PEX12, PFKFB1, PHF24, PHOSPHO1, PHOX2A,
PIK3C2G, PIK3R6, PIWIL4, PLGLB2, PLIN1, PLS3, PLVAP, PMCH, POLR2L, POM121L2, PON1, POU2AF3, PPM1E, PRDM7, PRELP, PROX2, PRSS36, PTGDR, PTH2, PXDC1, RAB44, RAMACL, RAMP1, RBM44, RBMS3,
REELD1, RGCC, RGL4, RNASE9, RNFT1, ROPN1B, RP1, RPIA, RRAD, RTL8A, S100A2, SCGB2A2, SCN2B, SERPINE2, SETMAR, SH3BGRL3, SIDT1, SLC22A8, SLC25A42, SLC25A45, SLC26A1, SLC31A2, SLC35G5, SLC46A3, SLC5A4,
SLC6A12, SLC6A4, SMCO3, SMIM3, SNAPC4, SNTN, SOX21, SP6, SPAAR, SPATA9, SPINT4, SPOCD1, SPRR2B, SRL, SRM, SSMEM1, ST6GAL1, STAC3, SYS1, TAS2R42, TCF15, TDRD6, TF, TFF3, THRSP,
TM4SF20, TMED1, TMEM101, TMEM119, TMEM190, TMEM191C, TMEM213, TMEM52B, TMEM61, TMPRSS3, TNFRSF14, TNFRSF6B, TNFSF9, TOPAZ1, TXLNB, UFM1, UROC1, USP33, VSIG10L2, VTCN1, VWA7, XIRP2, ZFYVE9, ZMYND10, ZNF217,
ZNF575, ZNF98
